pirinixic acid-368
Homo sapiens, Harmonizome dataset CMAP Signatures of Differentially Expressed Genes for Small Molecules

Set type: small molecule perturbation
Association: gene-small molecule associations by differential expression of gene following small molecule perturbation
Measurement: gene expression by microarray

Increased expression (98):
ADAP1 ADIRF ALAD ANKZF1 AP3D1 AP5Z1 ARFRP1 ARPC4 ATF6 ATP13A2 ATP7A ATR B3GAT3 BHLHE40 BMPR2 BRCA1 BTBD2 BTD CEP170 CLUHP3 COBL CTC1 DDX28 DHPS DYRK4
EMC1 ENOX2 EPHA4 EXOSC9 FAM114A2 FAM153A FANCA FANCF FASTK FXR2 GAS7 GFOD2 GGA2 GSTM4 GULP1 H4C11 HMGA1 HSPA4 HUS1 IL19 KCTD2 MAFG MAPK8 MPPE1 MPV17
MRPL35 MT1HL1 MTARC1 MXD4 NOL3 NPRL2 NUDT1 NUP210 NUP42 PCDHB3 PCGF1 PEX11A PIK3C2B PIP5K1A PLCD1 PLEKHM2 PPARD PPIL2 PPP2R2D PRKRIP1 PRMT7 PTEN PVR RAB3D RAB8B
RANBP10 RBM10 RPS11 RRP12 RUNX1 SBF1 SBNO2 SGSM3 SIRPA SLC25A28 SLC6A6 SURF2 SZRD1 TAF1C TCEA2 TMPRSS2 TNK2 TRIO TSSC4 TXNRD2 WDR13 WDR46 WWTR1

Decreased expression (93):
GUCA2A, PCDH17, ECE2, OPRK1, MFSD11, BNC1, S100A1, CD53, MACROH2A2, HTR1E, ARAP3, CTNNA3, CCKBR, STAT5A, TMEM40, CD2, CRHBP, SLC10A1, DENND1C, S100A2, MMP7, SLC17A3, MRPL41, MIP, SLC6A5,
POPDC3, POPDC2, SLC10A2, CARS2, LUZP4, GLRA2, PDZD7, F7, A4GNT, IL10RA, CHRM2, ZBTB39, TMEM176A, KLHL3, KIR2DL5A, ZNF430, LGALS13, MED31, RRH, KIAA0509, HAND1, LINC00339, SYNPO, KLHL1, SLC39A2,
KIAA1549L, PLEKHA1, VSIG4, LIN28A, AKR1B10, CYP19A1, STAT4, MYOZ3, TRPV2, APBB1, DRC11, ADAM23, GNAT3, NXPH3, MT4, CD101, BBOF1, CEP41, SLC24A2, MMP27, PRKG2, SCARA3, SCNN1B, CKMT2, CIDEB,
TRPM2, H2AC4, MOXD1, SDK2, CNTNAP1, THBS2, REG1B, CAMKV, IL21, HMGA2, CBX8, CDH22, TMEM50A, SYNGR4, LEFTY1, ACP3, H1-2, PHOX2A
